Changes In DNA Methylation In Frontal Lobe Region Of AD Vs Control GSE72778
Mus musculus, Enrichr library HDSigDB Mouse 2021

Study: GSE72778
Set type: gene signatures collected for Huntington's disease research
Resource: https://www.hdinhd.org/

Genes (1676):
Aars2, Aatk, Abca3, Abcb7, Abcd1, Abcf1, Abhd15, Abhd18, Abhd2, Abr, Acap1, Acot10, Acrbp, Acsl4, Acta1, Acta2, Actn2, Actrt3, Adam10, Adam11, Adam19, Adamts17, Adcy9, Add3, Adgrb1,
Adgrg1, Adgrg2, Adgrl4, Ado, Adra1a, Adra1d, Afap1, Aff2, Aff3, Agap1, Agap2, Agbl4, Agrn, Ahnak, Aifm1, Aire, Ak1, Akap1, Akap11, Akap5, Akna, Akr1a1, Akt3, Aldh1a3, Aldh3a1,
Aldh7a1, Aldoc, Alg1, Alg13, Alpk3, Alx1, Alx4, Amdhd2, Amelx, Amer1, Amer2, Amer3, Ammecr1, Amn, Amot, Ampd2, Angptl6, Ank2, Ank3, Ankrd11, Ankrd34a, Ankrd37, Ankrd44, Anp32a, Antkmt,
Antxr2, Anxa11, Ap1s2, Ap3m2, Ap4m1, Apbb2, Apc2, Apex2, Apln, Apob, Apoo, Apool, Ar, Araf, Arhgap22, Arhgap4, Arhgap45, Arhgap6, Arhgef12, Arhgef17, Arhgef28, Arhgef3, Arhgef6, Arhgef7, Arhgef9,
Arid5b, Arl15, Armcx1, Armcx2, Armcx3, Armcx4, Armcx5, Armcx6, Arsa, Arvcf, Arx, Asah1, Asic3, Astn2, Atad2, Atf6b, Atg16l2, Atg4a-ps, Atoh8, Atp2a3, Atp6ap1, Atp6ap2, Atp7a, Atrx, Auts2,
Avpr1a, Axin2, B2m, B3glct, B3gnt9, B4galnt3, B4galt1, Baalc, Bach2, Bahcc1, Basp1, Bcan, Bcap31, Bcat1, Bcl3, Bcl7c, Bcor, Bcorl1, Bex1, Bex3, Bex6, Bgn, Bhlhe40, Bmp4, Bmp7,
Bmp8a, Bnc1, Bnip3, Bola1, Brcc3, Brf1, Brms1, Brwd3, Bsn, Btbd19, Btbd6, C1galt1c1, C1ql1, C2cd4a, C2cd4b, C2cd4d, Cabcoco1, Cacna1f, Cacna1g, Cacnb2, Cacul1, Cadm1, Calb1, Camk2n2, Camta1,
Card14, Carmil2, Cask, Cbln4, Ccdc160, Ccdc163, Ccdc22, Ccdc3, Ccdc42, Cck, Ccna1, Ccnq, Ccnyl1, Ccr10, Cct7, Cd164l2, Cd247, Cd6, Cd81, Cd99l2, Cdc14b, Cdc42ep5, Cdh1, Cdh24, Cdh9,
Cdk16, Cdk18, Cdk2ap1rt, Cdk5r1, Cdk6, Cdkl2, Cdkl5, Cdkn1c, Cdx4, Celf1, Celsr3, Cenpb, Cenpi, Cep104, Cers4, Ces4a, Cetn2, Cfap184, Cfap47, Chat, Chchd10, Chic1, Chm, Chml, Chn2,
Chp1, Chpf, Chrdl1, Chst7, Ciart, Cidea, Cilp2, Cimip2c, Cited1, Ckb, Clcn4, Clcn5, Cldn15, Clec2l, Clic6, Clip2, Clk4, Clptm1, Cmbl, Cmc4, Cmip, Cmpk1, Cmtm5, Cmya5, Cnih1,
Cnksr2, Cnksr3, Cnnm2, Cnp, Cnrip1, Cntn1, Cntn4, Cntn5, Cntnap2, Cog2, Col16a1, Col18a1, Col4a5, Col4a6, Col9a2, Comt, Copg2, Coro6, Coro7, Cox7a1, Cox7b, Coxfa4l2, Cpa2, Cpeb1, Cpeb3,
Cpeb4, Cpt1b, Cpt1c, Cr1l, Cracdl, Cradd, Creb3l2, Crip2, Crisp1, Crisp2, Crisp4, Crispld2, Crmp1, Crtac1, Crygn, Csgalnact1, Csmd2, Csnk1d, Cstf2, Ctif, Ctps2, Cul4b, Cyb5r2, Cyp24a1, Cyp26c1,
Dab2ip, Dach2, Dazl, Dbndd2, Dbp, Dbx1, Dcaf12l1, Dcaf12l2, Dchs2, Dctn1, Dctn4, Dcun1d2, Dcx, Ddr1, Ddx3x, Ddx3y, Def6, Dennd10, Dennd1b, Dennd1c, Derl3, Des, Dffb, Dgkk, Dhcr24,
Dhh, Dhx40, Diaph2, Dio2, Dio3, Dip2c, Dipk1c, Disc1, Dixdc1, Dkc1, Dkkl1, Dlg3, Dll1, Dll3, Dlx5, Dlx6, Dmd, Dmrt2, Dmrta2, Dnaaf6, Dnai1, Dnajb5, Dnajc6, Dnali1, Dnase1l1,
Dnm3, Dnmt3a, Doc2b, Dock1, Dock11, Dot1l, Dpm2, Dpys, Dpysl4, Dpysl5, Draxin, Drd4, Dsc3, Dscaml1, Dst, Duox1, Duox2, Dusp1, Dusp15, Dusp6, Dusp9, Dync1i1, Dynlt3, Dynlt5, Dysf,
Ebf1, Ebf2, Ebf3, Ebf4, Ebp, Ece2, Ecel1, Echdc1, Echdc3, Eda, Edaradd, Ednrb, Eef1g, Efcab3, Efcc1, Efhc2, Efnb1, Egfl6, Egr3, Egr4, Ehbp1l1, Ehd4, Eif1ax, Eif2ak4, Eif3a,
Eif3m, Eif4h, Elavl3, Elf4, Elk1, Ell2, Elmod1, Elovl4, Emd, Eml3, Emp3, Emx1, Emx2, Emx2os, Enc1, Enox2, Entpd3, Eola1, Ephx3, Epo, Erbb2, Erbb3, Ercc6l, Ergic1, Ero1a,
Espn, Esr1, Esx1, Esyt1, Exd1, Exoc3l4, F8, Fa2h, Fam110b, Fam120c, Fam124a, Fam131a, Fam131b, Fam13c, Fam163a, Fam181b, Fam199x, Fam219a, Fam3a, Fam47e, Fam50a, Fancb, Farp1, Fas, Fbll1,
Fbxl14, Fbxo17, Fbxo21, Fbxo34, Fbxo39, Fer, Fez1, Fezf2, Fgd1, Fgf13, Fgf2, Fgfr2, Fhl1, Fhl2, Fignl2, Fkbp1b, Fkbp5, Fkbpl, Flacc1, Flna, Flnb, Flvcr2, Fmc1, Fmr1, Fndc11,
Fosb, Fosl2, Foxc2, Foxd3, Foxe3, Foxf1, Foxf2, Foxi2, Foxj3, Foxk1, Foxk2, Foxl1, Foxl2, Foxn3, Foxo1, Foxo4, Foxp4, Fras1, Frmd4a, Frmd5, Frmpd4, Ftsj1, Ftx, Fundc2, Fuom,
Fxyd1, Fxyd3, Fxyd6, Fxyd7, Fyn, Fzd7, Fzd9, Gab3, Gabra2, Gabra3, Gabre, Gabrq, Galnt10, Galnt12, Galnt18, Gar1, Gas2l1, Gas7, Gata2, Gata3, Gata4, Gata5, Gata6, Gatm, Gbx2,
Gcnt2, Gdf7, Gdi1, Gdnf, Gdpd2, Gemin7, Gemin8, Gfi1, Gfra1, Gga2, Gimap1, Gla, Glcci1, Glipr1l2, Glra1, Glt1d1, Glud1, Gm773, Gnaq, Gng7, Gnl3l, Gnpnat1, Gon4l, Gpc3, Gpc4,
Gpc5, Gpc6, Gpkow, Gpm6b, Gpr101, Gpr158, Gpr173, Gpr19, Gpr26, Gpr37, Gpr37l1, Gpr50, Gpr6, Gpr62, Gpr85, Gprasp1, Gprasp2, Gpx1, Gramd1b, Gria2, Gria3, Grid1, Grik2, Gripap1, Grm1,
Grm2, Grm3, Gsap, Gsc, Gspt2, Gsx1, Gtf2h4, Gulp1, Gykl1, H2bc18, H3c13, H3c2, H4c6, Hapln2, Has1, Haus7, Hccs, Hcfc1, Hdac4, Hdac6, Hdac7, Hdac8, Hdhd5, Hdx, Hectd3,
Henmt1, Heph, Hhip, Hk2, Hlcs, Hmgb3, Hmgn5, Hnf1b, Hnrnpf, Hnrnph2, Hoatz, Hormad2, Hoxa2, Hoxa3, Hoxa4, Hoxa5, Hoxa6, Hoxa7, Hoxb1, Hoxb3, Hoxb4, Hoxb6, Hoxb7, Hoxb9, Hoxc4,
Hoxc5, Hoxc6, Hoxd10, Hoxd11, Hoxd8, Hoxd9, Hr, Hras, Hs2st1, Hs3st3a1, Hs3st3b1, Hs6st2, Hsd17b1, Hsd17b10, Hsfy2, Hspa1a, Hspa1b, Hspa1l, Hspa2, Hspb7, Htatsf1, Htr2a, Htr2c, Htra1, Huwe1,
Icam5, Idh3g, Ids, Ier3, Ier5, Igbp1, Igf1r, Igf2, Igsf1, Igsf11, Ikbkg, Ikzf3, Il13ra1, Il1rapl1, Il1rapl2, Il4i1, Il7, Insm2, Insrr, Ints6l, Intu, Iqck, Iqsec2, Irak1, Irf2bp1,
Irf6, Irs1, Irs2, Irs4, Irx1, Irx2, Irx4, Irx5, Isg20l2, Isl1, Islr2, Ism1, Itm2a, Itpkb, Itpripl2, Jade3, Jam2, Jam3, Jarid2, Jph3, Jph4, Kank1, Kcna7, Kcnab3, Kcnc1,
Kcnc3, Kcnc4, Kcnd1, Kcng4, Kcnip3, Kcnj11, Kcnj12, Kcnk15, Kcnn4, Kcnq4, Kctd11, Kdm3b, Kdm4c, Kdm5c, Kdm5d, Kdm6a, Kdr, Khsrp, Kif17, Kif1a, Kif20b, Kif21b, Kif3a, Kirrel3, Kl,
Klc2, Klf14, Klf6, Klf8, Klhl13, Klhl15, Klhl3, Klhl34, Klhl35, Klhl4, Knstrn, Krt19, Krt7, Krt77, Krt84, Ky, L1cam, Lag3, Lage3, Lamb3, Lamc1, Lamp2, Lancl3, Las1l, Lbx1,
Lbx2, Ldb3, Ldoc1, Lefty1, Lefty2, Lepr, Leprot, Lgals1, Lgalsl2, Lhfpl2, Lhx2, Lhx4, Lhx6, Lhx8, Lhx9, Lig4, Limch1, Lims2, Lingo3, Lmnb2, Lmx1a, Lmx1b, Lonrf2, Lonrf3, Lox,
Loxl2, Lpar5, Lpin1, Lratd1, Lratd2, Lrba, Lrch2, Lrif1, Lrp1b, Lrp5, Lrrc10b, Lrrc71, Lrrfip1, Ltk, Lyar, Lyrm4, Lysmd1, Lysmd2, Mab21l2, Mab21l4, Macrod1, Macrod2, Macroh2a2, Maff, Maged1,
Maged2, Magee1, Magee2, Mageh1, Magix, Magt1, Maml1, Maml3, Mamstr, Maoa, Maob, Map1b, Map1lc3a, Map2k3, Map3k11, Map3k15, Map3k20, Map3k8, Map4k1, Map4k4, Map7d2, Map7d3, Mapk15, Mapre2, Mapt,
Marcks, Matn2, Maz, Mbnl3, Mbp, Mbtps2, Mcc, Mcf2, Mcf2l, Mcm7, Mcts1, Me3, Mecp2, Med12, Med14, Medag, Mef2c, Megf11, Meis1, Mettl16, Mex3a, Mex3d, Mfsd8, Mga, Mgat2,
Mgat3, Mgmt, Micu2, Mid1, Mid1ip1, Mid2, Mideas, Mir106a, Mir1247, Mir346, Mir718, Mixl1, Mkx, Mlxipl, Mmachc, Mmgt1, Mmp15, Mmrn2, Mnd1, Mocs1, Mog, Morc4, Morf4l2, Morn1, Mosmo,
Mospd1, Mospd2, Mpdu1, Mpl, Mpp1, Mpp2, Mpped1, Mpzl1, Mr1, Mreg, Mrpl28, Mrpl32, Mrps18a, Mrtfb, Ms4a4a, Msc, Msh2, Msi2, Msl3, Msn, Msx2, Mta2, Mta3, Mtarc2, Mtcl2,
Mtcp1, Mthfd1l, Mtm1, Mtmr1, Mtmr11, Mtmr7, Mturn, Mus81, Myadml2, Myo10, Myo1d, Myo1f, Myo1g, Myof, Myom2, N4bp2l2, Naa10, Nab2, Nacad, Nags, Nap1l2, Nat8l, Nav1, Nbeal2, Ncam1,
Nck2, Nde1, Ndp, Ndrg4, Ndufa1, Ndufb11b, Nefm, Nek6, Neurl4, Neurog2, Nexmif, Nfasc, Nfe2l3, Nfic, Nfix, Nfkb2, Nhlh2, Nhs, Nhsl2, Ninj2, Nipal4, Nkain4, Nkap, Nkrf, Nkx2-2,
Nkx2-4, Nkx3-1, Nkx6-1, Nkx6-2, Nlgn3, Nmt1, Nol4l, Nono, Nos1ap, Notch1, Notch4, Npas3, Nphp4, Npm2, Nppc, Nptx2, Nr0b1, Nr3c1, Nr5a1, Nrbf2, Nrde2, Nrg2, Nrip2, Nrip3, Nrk,
Nrp2, Nrsn1, Nrtn, Nrxn2, Nrxn3, Nsd1, Nsdhl, Nsun5, Ntng2, Ntrk1, Ntsr2, Nub1, Nudt1, Nudt10, Nudt15, Nup62cl, Nxn, Nxph1, Nxph2, Nxph4, Nxt2, Nyap1, Obscn, Ocrl, Odc1,
Ofd1, Ogt, Olig2, Ophn1, Oprl1, Orai2, Osbpl5, Osr2, Otud5, Otx2, Pabpc5, Pacrg, Pacs1, Padi2, Pak1, Pak3, Pank4, Papln, Paqr6, Paqr9, Pard6g, Parp2, Pax3, Pax6, Pax9,
Pbdc1, Pbx1, Pcdh11x, Pcdh17, Pcdh19, Pcdh7, Pcdh8, Pcdhb1, Pcdhga1, Pcdhga10, Pcdhga11, Pcdhga12, Pcdhga2, Pcdhga3, Pcdhga4, Pcdhga5, Pcdhga6, Pcdhga7, Pcdhga8, Pcdhga9, Pcdhgb1, Pcdhgb2, Pcdhgb4, Pcdhgb5, Pcdhgb6,
Pcdhgb7, Pcdhgc3, Pcdhgc4, Pcdhgc5, Pced1a, Pcsk1n, Pcsk9, Pcyt1b, Pde1a, Pde4c, Pde4d, Pde6b, Pde7b, Pde8a, Pde8b, Pdgfra, Pdha1, Pdha2, Pdk3, Pdlim2, Pdzd11, Pdzd4, Penk, Per3, Pfkl,
Pfn3, Pgk1, Pgrmc1, Pgrmc2, Phactr1, Phax, Phf1, Phf6, Phf8, Phka1, Phka2, Phldb1, Phtf1, Phyhipl, Piezo2, Piga, Pim2, Pin4, Pir, Pitpnc1, Pitpnm1, Pitx1, Pja1, Pjvk, Pkp1,
Plcb2, Pld4, Plec, Plekha2, Plekhb1, Plekhh3, Plekho1, Plekho2, Plin1, Pllp, Plod1, Plp2, Plpp4, Plxna3, Plxnb1, Plxnb3, Plxnc1, Pnck, Pnma3, Pnmt, Pola1, Pomgnt2, Porcn, Pou3f1, Pou3f2,
Pou3f3, Pou3f4, Ppp1cc, Ppp1r13l, Ppp1r14a, Ppp1r3f, Ppp1r9b, Ppp2r1a, Ppp2r2b, Ppt2, Pqbp1, Pradc1, Praf2, Prag1, Prdm13, Prdm14, Prdm16, Prdm6, Prdm8, Prdm9, Prdx4, Prickle3, Prkaca, Prkcz, Prkra,
Prkx, Prlhr, Prmt8, Prnd, Prom1, Proser2, Prph, Prps1, Prps2, Prr5, Prr7, Prrg1, Prrt1, Prrt3, Psma2, Psma6, Psmb10, Psmb8, Psmd10, Ptchd1, Ptgds, Ptk2b, Ptma, Ptpdc1, Ptprf,
Ptprn, Ptprn2, Ptprs, Pwwp2b, Pwwp3a, Pxk, Pyy, Qrfpr, Rab11fip1, Rab11fip4, Rab1b, Rab33a, Rab35, Rab39b, Rab9b, Rad51, Radil, Radx, Rai2, Ralgds, Ramp1, Ranbp2, Rap2c, Rapgefl1, Rara,
Rarg, Rasa3, Rasal1, Rasd1, Rasgef1c, Rasl11b, Raver1, Raver2, Rbbp4, Rbbp7, Rbfox1, Rbfox2, Rbm10, Rbm3, Rbm41, Rbmx, Rbmx2, Rbmxl1, Rdh10, Rec8, Renbp, Reps2, Rere, Rfesd, Rfx4,
Rgl2, Rgmb, Rgn, Rgs10, Rgs14, Rgs19, Rgs20, Rgs22, Rgs9bp, Rhob, Rhobtb3, Rhod, Rhpn2, Ribc1, Ribc2, Ric3, Rilp, Rin1, Rin3, Rinl, Rlim, Rnaseh2c, Rnf112, Rnf128, Rnf207,
Rnf208, Rnf32, Rnf39, Rnpc3, Rnps1, Rora, Rp2, Rpa2, Rpgr, Rpl10-ps3, Rpl36a, Rpl36al, Rpl39, Rpp25, Rps4x, Rps6ka3, Rps6ka6, Rps6kl1, Rragb, Rrs1, Rtl4, Rtl5, Rtl8a, Rtl9, Rtn1,
Rtn4rl1, Rtp1, Runx2, Runx3, S100a6, S100b, Sall3, Samd11, Sarm1, Sat1, Satl1, Sbf2, Scml2, Scn2b, Scn4b, Scnm1, Scrt2, Scube1, Sdcbp2, Sdccag8, Sdhd, Sec14l1, Sec31b, Selenoo, Sema3b,
Sema4b, Serp2, Serpinb9h, Setd1b, Sgk1, Sgk3, Sh3bgrl, Sh3bp4, Sh3kbp1, Shb, She, Shf, Shisa2, Shisa6, Shld2, Shox2, Shroom2, Shroom4, Siglec15, Sim1, Six3, Six6, Skap1, Ski, Slc10a3,
Slc12a5, Slc12a8, Slc16a1, Slc16a11, Slc16a2, Slc17a7, Slc18a3, Slc18b1, Slc1a2, Slc1a4, Slc22a23, Slc25a10, Slc25a14, Slc25a22, Slc25a38, Slc25a43, Slc25a5, Slc25a53, Slc27a1, Slc2a3, Slc35a2, Slc38a3, Slc38a4, Slc38a5, Slc43a1,
Slc44a2, Slc4a4, Slc6a1, Slc6a12, Slc6a4, Slc6a6, Slc6a8, Slc7a10, Slc7a3, Slc7a5, Slc8a2, Slc9a3, Slc9a6, Slc9a7, Slc9d1, Slitrk1, Slitrk2, Slitrk4, Smad2, Smarca1, Smc1a, Smc1b, Smim10l2a, Sms, Smu1,
Smurf1, Smurf2, Sncg, Sned1, Snord61, Snw1, Snx12, Snx21, Snx25, Snx31, Sod1, Sod3, Sorbs1, Sorbs3, Sord, Sowaha, Sowahd, Sox1, Sox10, Sox18, Sox2, Sox3, Sox5, Sp5, Sp6,
Sp8, Spaca5, Spag6l, Spata18, Spats1, Speg, Spg11, Spi1, Spib, Spidr, Spin4, Spmip8, Spock2, Spock3, Spon1, Sptbn1, Sptbn4, Sqle, Srcin1, Srgap3, Srpk3, Srpx, Ssbp3, Ssbp4, Ssc4d,
Ssr4, Sst, Sstr1, Sstr4, St18, St3gal6, St7, Stag2, Stard3, Stard8, Stat6, Stim1, Stk11, Stk26, Stk32c, Stmn4, Stxbp5l, Sult4a1, Suv39h1, Sycn, Syde1, Syn1, Syne3, Syngap1, Synpo,
Syp, Syt11, Syt14, Syt15, Syt16, Sytl1, Sytl4, Tab3, Tacc2, Tada2b, Taf1, Taf4, Taf7l2, Taf9b, Tafa1, Tbc1d1, Tbc1d10b, Tbc1d25, Tbc1d8b, Tbcd, Tbl1x, Tbx1, Tbx15, Tbx2, Tbx22,
Tbx3, Tbx4, Tcea2, Tceal1, Tceal3, Tceal5, Tceal7, Tceal8, Tceal9, Tceanc, Tdg, Tead2, Tektl1, Tex26, Tfap2a, Tfap2b, Tfdp1, Tfe3, Tgfb3, Tgfbr2, Tgm2, Thap3, Thbd, Thbs1, Thoc2l,
Thrb, Timm13, Timm17b, Timm8b, Timp1, Tiparp, Tle1, Tlx2, Tmeff2, Tmem109, Tmem132c, Tmem132d, Tmem164, Tmem171, Tmem185a, Tmem229a, Tmem232, Tmem255a, Tmem26, Tmem35a, Tmem41a, Tmem45b, Tmem47, Tmem87b, Tmlhe,
Tmsb15a, Tmsb4x, Tmtc1, Tmtc4, Tnfaip2, Tnfrsf10b, Tnfrsf1a, Tnk1, Tnrc18, Tnrc6c, Tns2, Tns3, Tnxb, Tollip, Tomm20, Tor4a, Tox3, Tpbg, Traf3ip2, Traf5, Trap1, Trappc2b, Tril, Trim15, Trim2,
Trim59, Trim67, Trim71, Trim72, Trim9, Trio, Trmt2b, Tro, Trpc4, Trpc5, Trps1, Tsc22d3, Tsga13, Tspan10, Tspan14, Tspan6, Tspan7, Tspyl2, Tspyl5, Tsr2, Ttbk1, Ttc12, Ttc22, Ttll10, Ttll9,
Ttyh1, Ttyh2, Ttyh3, Tubb3, Twf2, Twist2, Txlng, Tyro3, Uba1, Ubash3b, Ube2a, Ubl4a, Ubqln2, Ubtd1, Ubxn7, Uhrf1, Ulk2, Unc5b, Unc79, Upf3b, Upk3b, Upp1, Uprt, Uqcrc1, Urod,
Usp11, Usp27x, Usp42, Usp51, Usp53, Usp9x, Usp9y, Utp14a, Uty, Uxt, Vars2, Vasn, Vav2, Vax1, Vbp1, Vgf, Vma21, Vps13d, Vps16, Vps26c, Vps37b, Vps53, Vsig10l, Vstm2b, Vwa1,
Vwa3b, Vwa8, Vwc2, Wdfy3, Wdr13, Wdr17, Wdr26, Wdr44, Wdr45, Wdr86, Whrn, Wnk3, Wnk4, Wnt1, Wnt6, Wsb2, Wtip, Xiap, Xk, Xkrx, Xylt1, Ybx2, Yipf6, Ypel4, Zbtb12,
Zbtb33, Zbtb38, Zbtb45, Zbtb46, Zbtb49, Zc3h12d, Zc4h2, Zcchc12, Zcchc14, Zdhhc12, Zdhhc15, Zdhhc9, Zeb1, Zfpm1, Zfx, Zic1, Zic3, Zic4, Zik1, Zmat1, Zmiz1, Zmym3, Zrsr2-ps1, Zscan18, Zxdb,
Zyg11a
